Organism: Homo sapiens
Source: Harmonizome dataset LINCS L1000 CMAP Signatures of Differentially Expressed Genes for Small Molecules
Set type: small molecule perturbation
Association: gene-small molecule associations by differential expression of gene following small molecule perturbation
Measurement: gene expression by L1000 assay

Increased expression (66):
- 1060P11.3
- ALDH2 (aldehyde dehydrogenase 2 family member)
- AMIGO2 (adhesion molecule with Ig like domain 2)
- ARL4C (ARF like GTPase 4C)
- ARMCX1 (armadillo repeat containing X-linked 1)
- BEX4 (brain expressed X-linked 4)
- CCR2 (C-C motif chemokine receptor 2)
- CNPY3 (canopy FGF signaling regulator 3)
- CTNND1 (catenin delta 1)
- CXCL10 (C-X-C motif chemokine ligand 10)
- DIPK1A (divergent protein kinase domain 1A)
- DOK5 (docking protein 5)
- EIF5 (eukaryotic translation initiation factor 5)
- EXT1 (exostosin glycosyltransferase 1)
- FGL2 (fibrinogen like 2)
- FTH1 (ferritin heavy chain 1)
- FUT1 (fucosyltransferase 1 (H blood group))
- GARRE1 (granule associated Rac and RHOG effector 1)
- GOLGA8B (golgin A8 family member B)
- H1-2 (H1.2 linker histone, cluster member)
- H2AZ2 (H2A.Z variant histone 2)
- HLA-DPA1 (major histocompatibility complex, class II, DP alpha 1)
- HLA-DQA1 (major histocompatibility complex, class II, DQ alpha 1)
- HLA-DQB1 (major histocompatibility complex, class II, DQ beta 1)
- HSPA6 (heat shock protein family A (Hsp70) member 6)
- IER5 (immediate early response 5)
- IFNAR1 (interferon alpha and beta receptor subunit 1)
- JCHAIN (joining chain of multimeric IgA and IgM)
- LPAR6 (lysophosphatidic acid receptor 6)
- MEST (mesoderm specific transcript)
- MICAL2 (microtubule associated monooxygenase, calponin and LIM domain containing 2)
- MKNK1 (MAPK interacting serine/threonine kinase 1)
- MYBL1 (MYB proto-oncogene like 1)
- NXN (nucleoredoxin)
- ORC1 (origin recognition complex subunit 1)
- P3H2 (prolyl 3-hydroxylase 2)
- PDE4B (phosphodiesterase 4B)
- PEA15 (proliferation and apoptosis adaptor protein 15)
- PEG3 (paternally expressed 3)
- PIK3CA (phosphatidylinositol-4,5-bisphosphate 3-kinase catalytic subunit alpha)
- PLEKHM1 (pleckstrin homology and RUN domain containing M1)
- PNMA8A (PNMA family member 8A)
- PON3 (paraoxonase 3)
- PPP2R3A (protein phosphatase 2 regulatory subunit B''alpha)
- PRAME (PRAME nuclear receptor transcriptional regulator)
- RGCC (regulator of cell cycle)
- RGS2 (regulator of G protein signaling 2)
- RPL10 (ribosomal protein L10)
- SAMSN1 (SAM domain, SH3 domain and nuclear localization signals 1)
- SCGB1D2 (secretoglobin family 1D member 2)
- SCGB2A2 (secretoglobin family 2A member 2)
- SCN3A (sodium voltage-gated channel alpha subunit 3)
- SHB (SH2 domain containing adaptor protein B)
- SLC7A7 (solute carrier family 7 member 7)
- SOX17 (SRY-box transcription factor 17)
- SULF1 (sulfatase 1)
- TES (testin LIM domain protein)
- TFPI2 (tissue factor pathway inhibitor 2)
- TFRC (transferrin receptor)
- TNFRSF21 (TNF receptor superfamily member 21)
- TRD (T cell receptor delta locus)
- TRDV3 (T cell receptor delta variable 3)
- TXNIP (thioredoxin interacting protein)
- VTCN1 (V-set domain containing T cell activation inhibitor 1)
- ZFPM2 (zinc finger protein, FOG family member 2)
- ZNF331 (zinc finger protein 331)

Decreased expression (50):
- CEACAM6 (CEA cell adhesion molecule 6)
- CD24 (CD24 molecule)
- SPTAN1 (spectrin alpha, non-erythrocytic 1)
- PCDH9 (protocadherin 9)
- SLC27A2 (solute carrier family 27 member 2)
- ELK3 (ETS transcription factor ELK3)
- SPTBN1 (spectrin beta, non-erythrocytic 1)
- SET (SET nuclear proto-oncogene)
- CXCL8 (C-X-C motif chemokine ligand 8)
- PLAC8 (placenta associated 8)
- AGR2 (anterior gradient 2, protein disulphide isomerase family member)
- PPP3CA (protein phosphatase 3 catalytic subunit alpha)
- BMI1 (BMI1 proto-oncogene, polycomb ring finger)
- GOLIM4 (golgi integral membrane protein 4)
- SORD (sorbitol dehydrogenase)
- NR2F1 (nuclear receptor subfamily 2 group F member 1)
- PGC (progastricsin)
- TCN1 (transcobalamin 1)
- ACP6 (acid phosphatase 6, lysophosphatidic)
- SERBP1 (SERPINE1 mRNA binding protein 1)
- GSN (gelsolin)
- SLC39A8 (solute carrier family 39 member 8)
- STOM (stomatin)
- CCND1 (cyclin D1)
- CASP7 (caspase 7)
- QDPR (quinoid dihydropteridine reductase)
- CBR3 (carbonyl reductase 3)
- PSCA (prostate stem cell antigen)
- FAR2 (fatty acyl-CoA reductase 2)
- CEACAM5 (CEA cell adhesion molecule 5)
- MGP (matrix Gla protein)
- PTGES (prostaglandin E synthase)
- TSPAN8 (tetraspanin 8)
- CTSG (cathepsin G)
- FSTL1 (follistatin like 1)
- CSRP1 (cysteine and glycine rich protein 1)
- BACE2 (beta-secretase 2)
- SLC75A1 (solute carrier family 75 member 1)
- S100P (S100 calcium binding protein P)
- ARPC5L (actin related protein 2/3 complex subunit 5 like)
- AKR1C2 (aldo-keto reductase family 1 member C2)
- PRKCH (protein kinase C eta)
- NFIB (nuclear factor I B)
- KANK2 (KN motif and ankyrin repeat domains 2)
- TFF3 (trefoil factor 3)
- SRPX (sushi repeat containing protein X-linked)
- UBR7 (ubiquitin protein ligase E3 component n-recognin 7)
- TSPAN3 (tetraspanin 3)
- LMO2 (LIM domain only 2)
- MAP4K4 (mitogen-activated protein kinase kinase kinase kinase 4)

Gene list: BRD-K26134695_-666_MCF7_6.0_h_10.0_um
